LJP008 HEPG2 24H-rocilinostat-1.11
Homo sapiens, Enrichr library LINCS L1000 Chem Pert

Set type: genes differentially expressed after treatment with a drug or compound
Resource: https://clue.io/

Up-regulated or higher (47):
ACVR1 AKR1C3 APOD ARHGAP29 BTG3 CA2 CAV1 CAV2 CD55 CD96 CDH1 DEFB1 EGR2 ESR1 GBP1 GPR137B GPX3 GULP1 HAL HGF IL1R1 IRS1 ISG15 KLHL21 LRP10
LY96 MAF MAN1A1 MAPKAPK3 MLLT11 NEBL PALLD PFKP SCGB2A1 SCGB2A2 SELENOP SERINC5 SLC46A3 SMPDL3A SORD SULT1C2 SYBU TFPI TGFBR2 TPD52 TUBB2A WWTR1

Down-regulated or lower (32):
HDGFL3, GSE1, S100A9, COPS7A, CRIP1, MTA1, IFRD2, SFRP1, SEC62, SELENOW, BEX1, DHRS2, SPRR3, FABP5, IL1RN, SPRR1A, HCAR3, AKR7A2, RBPMS, ENC1, FBLN1, ATMIN, CEACAM6, KRT13, AK4,
RHOBTB3, ELN, TNPO1, ADI1, GREM1, TRIM29, AUTS2
